Organism: Homo sapiens
Source: Enrichr library HDSigDB Human 2021
Set type: gene signatures collected for Huntington's disease research
Resource: https://www.hdinhd.org/

Genes (22):
PTGER4, CDR2, TMEM250, LONRF2, ENPP1, NOLC1, MAGI1, HHIP, RAB21, CASP9, STARD4, FIRRE, DACT1, HIF1AN, SLC35A5, NUMA1, RAD23B, IP6K1, RBM20, PLS1, BDH1, CNOT6L

Gene set: Genes Up-Regulated In Expression In 12 Mon YAC128 HD Mice GSE18551
Study: GSE18551
